# CATG00000020700.1-ASO_C0020984_09-DEGs

Organism: Homo sapiens
Source: Enrichr library FANTOM6 lncRNA KD DEGs
Set type: genes differentially expressed after knockdown, knockout, mutation or overexpression of the named gene
Resource: https://fantom.gsc.riken.jp/6/

Up-regulated or higher (184):
SNORD60, LINC02482, TMEM132A, DRC10, STEAP1, LOC124903002, MMP11, TRIM47, CD163L1, PIK3IP1-DT, PHYH, CCL7, IPMK, CASP1, DHRS7, IRF2BPL, CHST2, NETO1-DT, MDGA1, SYCE1L, SNORA26, SLC46A3, CXCL6, C12orf75-AS1, SOD2,
HES1, CYP26B1, DUSP23, HVCN1, LIF, TFPI2, ECE2, ACYP1, HTR6, MSX1, CD109-AS1, NR4A3, HOTAIRM1, GALNT7-DT, GPR68, THEMIS2, DDIT4L, TCF7, LINC01023, ORAI3, RELB, AZIN2, MUC12-AS1, GAL, MACORIS,
SNORD104, IL15RA, ZNF295-AS1, TMEM26, IL1RN, HSPB3, VSTM4, NR4A2, ABHD15, MAFB, UXT-AS1, AKR1C1, EEIG1, AKR1B1, EIF4EBP3, GDF1, TGFB1, TIGD1, TLE3, PFKFB3, PER1, GDNF, FOXQ1, FGF7, RDH5,
DANCR, HLA-F-AS1, AKR1C2, BLOC1S4, MSC, C1orf56, SMOX, SLC12A9-AS1, ZC3HAV1L, NEFM, LAMB4, MT1A, CCN3, G0S2, NR4A1, BHLHE40, HPDL, QPCT, LINC02043, LUCAT1, PRKAR2A-AS1, THBD, CHCHD10, ZMIZ1-AS1, TSKU,
KREMEN1, MINCR, ZC3H12C, GLA, CXCL3, HTR1B, SLC5A3, CCL2, OPRL1, TNIP1, SRD5A3, RN7SKP11, UQCC5, LOC105376805, ILF3-DT, SNHG25, CITED4, CCDC136, CATSPER1, MMP1, FZD8, NFKBIE, LAMB3, B3GAT3, FAM131C,
MARCKSL1, SMPD2, GAP43, EREG, KLF9, ATP2B1-AS1, UTS2B, TAF4B, ACP3, LOC730101, C11orf71, TMEM79, TYSND1, IL32, DPP3-DT, ISG15, PLEK2, SCN5A, DGUOK-AS1, MANCR, LNROP, TEX29, MICOS10-NBL1, CERS4, MRPS6,
LYPD3, CARD16, DUSP15, TMEM158, ENDOG, CTSS, RILP, SCG5, MKNK2, GALNT12, RASL12, NFKB2, LINC02432, IRF2BP2, ACVRL1, IFITM1, LOC642361, SLC4A11, LINC03011, SHISAL1, PTGES, KCNG1, NFKBIA, SNHG19, SQSTM1,
MIR4449, FJX1, GLDN, LOC100289361, TGM2, RRAD, SQOR, LASTR, PRANCR

Down-regulated or lower (360):
SYPL1, UTP6, PTPRA, GRIA4, PTPRJ, CHD1, AGER, ASCC2, DENND1B, CHMP1A, ACO2, APBA1, ZNF407, XNDC1N, TPD52, ZNF37A, COL16A1, TMTC1, ZNF571-AS1, EPC1, RASSF1, UBR1, NCKAP5, ANAPC4, DPYD,
LINC01085, FAM161B, EFCAB14, BCL2, BBS9, DYNLRB1, ERC1, ADK, CELF2, CLASRP, UBXN7, ANKRD52, LARGE1, TBCK, CTNNA1, CMAHP, EDEM3, WASF1, ATG4C, THADA, TSPYL4, OSBPL5, ANXA3, OXCT1, PSG6,
CRPPA, SLC9A7, LRBA, NEGR1, MSRA, PIR, CARMIL1, RAPGEF6, PEX11B, MYLK, PTK2, AAK1, SPOCD1, COMMD1, IMPA1, MICALL2, SRR, MLLT3, VPS13A, HIBADH, FMN1, NHLRC3, CLCN4, PSG4, UTP4,
ANO4, B9D2, MRPS31, NHLRC2, SETD5, VEPH1, BMERB1, TAF1B, ZNRF1, CCDST, RNVU1-22, HEATR6, FAM120B, DMD, STARD9, NOD1, ATP9B, CAP2, DNAJC3, AP3B1, PISD, EPB41, PRKCI, URB1, GPATCH2L,
PEX14, LOC100288637, COL27A1, PSD3, ZMYM4, MBD3, PTCD2, MANBA, ZNF426, SYT1, PMS1, CCNH, PRTFDC1, DCAF17, WFDC1, LINC00467, ABCA1, UTP20, AKAP6, VPS8, MAGI3, NCAM1, SSH2, ARSB, RABL6,
TRAM1, NCOA6, MORC4, JPX, SERPINE2, NFIA, TEAD3, HYCC2, CSDC2, ZNF331, RAPGEF2, NEK11, NCALD, CCDC91, BBS4, ZNF540, HERC1, ZFYVE16, RPS6KC1, ZNF562, BTRC, PRR4, TXNDC11, NLN, LIFR,
PICK1, PSG8, CCDC102B, EPB41L3, CDKN2A, PLEKHM3, ARSJ, COG5, EVC, ALS2, REEP5, EIF4G3, KIF13A, SLC24A1, IFT74, CDIN1, SEMA3E, LOC124904942, ARL16, BOK, ATG10, EVC2, VWA8, GRK5, MPRIP,
GYG2, SLC30A5, ARRDC4, SMC2, UBE3D, YEATS2, GPR39, OXTR, FLNB, DOT1L, SLCO3A1, MSRB3, HGSNAT, KIRREL3, PLXNB3, ANKIB1, OIP5-AS1, DEPDC5, TMEM267, ITSN1, LTBP2, SLC35G2, NR3C1, MAMDC2, MBOAT1,
OBSCN, BCAS3, CHSY3, RNU5F-1, NIPAL2, XRN1, SVIL-AS1, SUCLG2-DT, METAP1D, MGAT5, MON2, ENOX2, GSK3B, PDE5A, PTPN3, PRDM5, ADCK1, PCDHGA4, NDEL1, ASCC1, INTS3, ODR4, DYNC2I1, RBM24, ABLIM3,
TRIOBP, LRRC8D, ZNF789, MYH9, WASL, MTX3, CERS6, ARMC8, FAM76A, NIBAN1, DENND6A, TBL1X, RNF214, TM2D1, FBXO10, NT5C2, DPY19L2, MACROD2, SEMA3C, DANT2, SH3YL1, PGGT1B, KIDINS220, EP400, PUS7L,
MSH3, ZNF718, CCDC144BP, MARCHF5, CENPP, HDAC6, NBEAL1, FKBP15, LRP1B, BNC2, LAMA2, LTA4H, NUDCD3, DOCK2, SLC38A6, TET1, MAN1A1, BMPR1A, FRY, PSMD9, OPHN1, ABLIM1, PIGM, PRRC2C, PRC1,
UGGT1, PGAP1, MGLL, MOXD1, IWS1, IFFO1, SLX4IP, ADAT1, MCC, BRF1, IHO1, ARHGAP11A, ZHX2, TOGARAM1, HECW1, MSI2, NTF3, APPL2, MKX, PRIM2, TRPM7, TTTY14, FAT4, USPL1, ATP2B4,
GUSBP2, CRY1, KPNA5, ARMC9, PLEKHH2, EPB41L2, ZNF638, CNOT1, TDRD3, NPAS2, ATP1B3, PRH1-TAS2R14, SIPA1L1, SBNO1, NTM, PPP1R12A, ADAMTSL1, UBE3B, GALNT14, MGMT, ZDHHC21, DLC1, MTRR, NOTCH2, FLRT2,
ARHGEF40, PRR5L, BTBD9, MDN1, ZFPM2, TBCEL, NUP155, TUSC3, ASNSD1, CDC123, TRAPPC9, SPOCK1, RANBP17, NUP50-DT, EHMT1, DYNC2H1, ARHGAP6, UNK, MAGI2, LMO7, PRKACB, MPV17, NPR3, MLH1, LOC124904154,
MAP2, LAYN, FAM219A, ELMO2, ASPM, YWHAZ, ZNF804A, GREM2, OSR1, EXOC1
